Gene list: Menadione_NCI-H2122
Species: Homo sapiens
Database: Harmonizome dataset Tahoe Therapeutics Tahoe 100M Perturbation Atlas
Description: Menadione perturbation in NCI-H2122 cell line (Tahoe Therapeutics)
Set type: drug perturbation
Association: gene-drug perturbation associations by differential expression of gene following drug perturbation
Measurement: gene expression by RNA-seq

Increased expression (100):
- SERPINE1 (serpin family E member 1)
- HSPA5 (heat shock protein family A (Hsp70) member 5)
- GAPDH (glyceraldehyde-3-phosphate dehydrogenase)
- TRIO (trio Rho guanine nucleotide exchange factor)
- AKAP12 (A-kinase anchoring protein 12)
- GOLGA4 (golgin A4)
- EXT1 (exostosin glycosyltransferase 1)
- HSP90B1 (heat shock protein 90 beta family member 1)
- NALF1 (NALCN channel auxiliary factor 1)
- FTL (ferritin light chain)
- UBA6 (ubiquitin like modifier activating enzyme 6)
- PRELID2 (PRELI domain containing 2)
- FNDC3A (fibronectin type III domain containing 3A)
- MON2 (MON2 regulator of endosome-to-Golgi trafficking)
- AFF4 (ALF transcription elongation factor 4)
- RAB7A (RAB7A, member RAS oncogene family)
- RPS8 (ribosomal protein S8)
- DCBLD2 (discoidin, CUB and LCCL domain containing 2)
- FNDC3B (fibronectin type III domain containing 3B)
- DLG1 (discs large MAGUK scaffold protein 1)
- CD44 (CD44 molecule (IN blood group))
- UBR5 (ubiquitin protein ligase E3 component n-recognin 5)
- MT2A (metallothionein 2A)
- NAV2 (neuron navigator 2)
- MARCHF6 (membrane associated ring-CH-type finger 6)
- SOS1 (SOS Ras/Rac guanine nucleotide exchange factor 1)
- RAB10 (RAB10, member RAS oncogene family)
- TEAD1 (TEA domain transcription factor 1)
- ASPH (aspartate beta-hydroxylase)
- PPFIBP1 (PPFIB scaffold protein 1)
- PKM (pyruvate kinase M1/2)
- TMSB10 (thymosin beta 10)
- GBE1 (1,4-alpha-glucan branching enzyme 1)
- B4GALT5 (beta-1,4-galactosyltransferase 5)
- SMARCC1 (SWI/SNF related BAF chromatin remodeling complex subunit C1)
- APLP2 (amyloid beta precursor like protein 2)
- KCNMA1 (potassium calcium-activated channel subfamily M alpha 1)
- MEF2A (myocyte enhancer factor 2A)
- ELL2 (elongation factor for RNA polymerase II 2)
- IMMP2L (inner mitochondrial membrane peptidase subunit 2)
- ALCAM (activated leukocyte cell adhesion molecule)
- PGK1 (phosphoglycerate kinase 1)
- RBM39 (RNA binding motif protein 39)
- CD109 (CD109 molecule)
- CTNNA1 (catenin alpha 1)
- TJP2 (tight junction protein 2)
- BRIP1 (BRCA1 interacting DNA helicase 1)
- SBF2 (SET binding factor 2)
- RPL32 (ribosomal protein L32)
- KDM2A (lysine demethylase 2A)
- RPLP1 (ribosomal protein lateral stalk subunit P1)
- FLNB (filamin B)
- PLOD2 (procollagen-lysine,2-oxoglutarate 5-dioxygenase 2)
- RNF24 (ring finger protein 24)
- HSP90AB1 (heat shock protein 90 alpha family class B member 1)
- OGA (O-GlcNAcase)
- ZMYND8 (zinc finger MYND-type containing 8)
- SMC5 (structural maintenance of chromosomes 5)
- NAV1 (neuron navigator 1)
- TRA2A (transformer 2 alpha homolog)
- RPL12 (ribosomal protein L12)
- BHLHE40 (basic helix-loop-helix family member e40)
- GPHN (gephyrin)
- SERPINE2 (serpin family E member 2)
- EZR (ezrin)
- EGFR (epidermal growth factor receptor)
- NAP1L1 (nucleosome assembly protein 1 like 1)
- IFIT2 (interferon induced protein with tetratricopeptide repeats 2)
- RBM25 (RNA binding motif protein 25)
- IQGAP1 (IQ motif containing GTPase activating protein 1)
- RB1CC1 (RB1 inducible coiled-coil 1)
- HIVEP3 (HIVEP zinc finger 3)
- RPL35A (ribosomal protein L35a)
- B2M (beta-2-microglobulin)
- NPM1 (nucleophosmin 1)
- RPL11 (ribosomal protein L11)
- MDM2 (MDM2 proto-oncogene)
- NF1 (neurofibromin 1)
- YWHAZ (tyrosine 3-monooxygenase/tryptophan 5-monooxygenase activation protein zeta)
- VIM (vimentin)
- PERP (p53 apoptosis effector related to PMP22)
- ATXN1 (ataxin 1)
- PRRC2C (proline rich coiled-coil 2C)
- KTN1 (kinectin 1)
- YWHAE (tyrosine 3-monooxygenase/tryptophan 5-monooxygenase activation protein epsilon)
- KMT2C (lysine methyltransferase 2C)
- GPC6 (glypican 6)
- SET (SET nuclear proto-oncogene)
- MED13L (mediator complex subunit 13L)
- IFIT3 (interferon induced protein with tetratricopeptide repeats 3)
- PKN2 (protein kinase N2)
- MAGI2 (membrane associated guanylate kinase, WW and PDZ domain containing 2)
- LMNA (lamin A/C)
- TPT1 (tumor protein, translationally-controlled 1)
- SRRM2 (serine/arginine repetitive matrix 2)
- ANKRD12 (ankyrin repeat domain 12)
- TAX1BP1 (Tax1 binding protein 1)
- FAT1 (FAT atypical cadherin 1)
- MYOF (myoferlin)
- SPTBN1 (spectrin beta, non-erythrocytic 1)

Decreased expression (93):
PDE4D, ERO1A, MMAB, BACE2, SLC7A2, LMO7, PITPNC1, FN1, PDE10A, MYO1E, GRB10, GPCPD1, ATP2C2, NAMPT, ATOSA, AKAP13, SEMA3C, ABHD17C, TXNRD1, KRT17, SVIL, JMJD1C, PDPK1, ERRFI1, SRPK2,
ROBO2, NKD1, ZNF638, MCTP1, HNRNPC, CMIP, SLC38A1, CXCL8, PEAK1, SEPTIN7, SPAG9, SMURF1, RPS6, LAMB3, ZNF292, DST, ITGA2, GPRC5A, MGAT5, RERE, NR3C1, ESYT2, HNRNPU, SAMD4A, ANXA2,
GNAQ, PTPN12, KIF5B, FTH1, GOLGB1, NCOA3, RAB11FIP1, PABPC1, ARID4B, DDIT4, AGO3, DSCAM, RPS19, PPP6R3, KMT2E, EEF2, RPS12, ERBIN, ACSL3, NPTN, LDHA, CEACAM5, PLAUR, RTN4, MAP4K4,
RPL37A, HSP90AA1, AGAP1, PTK2, ITPRID2, MYCBP2, H3-3B, HSPD1, NDRG1, IGFBP3, ZEB1, ZFAND3, PARD3, RUNX1, RPL23, PTMA, SETD5, ERC2
